# SARM1

Organism: Homo sapiens
Source: Harmonizome dataset CM4AI KOLF21J CRISPRi Gene Perturbation Atlas
Set type: gene perturbation
Association: gene-gene perturbation associations by differential expression of gene A following perturbation of gene B
Measurement: gene expression by RNA-seq

sterile alpha and TIR motif containing 1.  (NCBI Entrez Gene Database, 23098)

Increased expression (231):
TNS1-AS1, GPR179, IRF7, TRIM17, SHISA3, ACSBG2, MGARP, POU2F3, SLC8A3, FAM43B, LRRC61, DDX60, ADAM7, C1QTNF2, SCN7A, EFCC1, BDKRB2, NXPH4, FER1L6, CCDC158, TPPP, C22orf31, FBXO15, ACTL8, C4orf50,
KCNA5, ALOX15, ZNF582, SPINK1, PEAR1, ECEL1, OR2B6, BTK, MS4A4E, GPR52, PDIA2, OSR2, PAX3, DLX4, HMX2, CHRNB4, CHRNB3, MYL2, HIC1, SLC10A5, FGF9, RNASE7, DIO1, FAM90A1, SULT1A4,
SIGLEC7, GDNF, GIMAP4, CACNG1, GNAT2, LENEP, B3GNT6, SOST, AKAP3, P2RY2, WNT16, OR52E5, SPMIP9, KL, OSTN, ALX4, DYNAP, GDF6, ASB9, TBC1D3L, RPS21-DT, MUCL3, UBE2L5, CFAP107, MEIOSIN,
DEFB131B, SMIM38, LTB4R2, FRK, FAM131C, ITK, PRB3, FOXD1, RAB44, ACTL10, RS1, FRMD7, SLC22A10, CKM, FCER2, PTH, CCR7, NPFF, SLC45A2, TLR2, KCNAB3, CATSPER3, CD79A, ANKRD42-DT, ACKR2,
OR56A1, CST7, CTAGE9, CDHR5, GOLGA6C, MAB21L2, EVPLL, TEKT5, TTLL10, CCL25, ACSM1, PDCD1, IL1B, CABP7, NPPA, ENDOU, SPZ1, GFI1B, HOPX, PDZRN4, FAM135B, MEIS1, IL24, GJB6, EVI2A,
VMO1, MZB1, SEZ6L, CFI, KCNA1, ADAP1, C8G, FGR, NT5DC4, MORN5, KLHDC8A, GPR61, PRTN3, OR4D1, SLC36A3, PSORS1C1, SCN3B, MLC1, TRPM5, VTCN1, ADAM21, ANXA8, OR4M2, CBFA2T3, SPINT4,
IRX4, OR56B1, MT1A, RDH16, AMER3, DCST1, PRG2, DUSP23, FAM78A, SOD1, TRMU, PPP1R35, RFLNB, PRMT3, STMN1, ZBTB20, VPS26A, ZNF264, FZD9, XK, KLB, ALOX12B, OR2A7, ZNF540, TSHR,
N4BP3, ITPR2, GALM, SGPP2, FDX1, B4GALT7, ABHD6, CNKSR2, TSN, CRTC3, SELENOP, CYB5D1, CMKLR1, DISP2, PUS3, IQCK, WDPCP, PPP2R1B, GOLGA1, ZMAT5, AGFG1, MARK1, TACR3, TONSL, C1orf146,
PDE3A, YARS2, PCDHA9, NOLC1, NUFIP2, AGL, PRKN, SART3, TTC21B, KCNJ14, POLE, RIPK4, HDAC6, P2RX4, NPY, LMO2, UBE2G1, MSRB3, CLEC2L, ZNF233, LINGO2, C2orf69, SULT4A1, GPSM1, TTLL1,
CCT3, ZFHX2, MEA1, BTBD3, BICDL1, MAGT1

Decreased expression (109):
JAKMIP3, GPR34, TBKBP1, FRZB, LPIN3, PSORS1C2, OR56A3, POPDC2, C16orf95, CD36, IL18R1, TAS2R31, CHRNA10, ATG9B, TRPV3, SNPH, DRP2, KREMEN2, PLK5, HEPHL1, SLC46A3, RPH3A, DUSP15, RHOG, NTF4,
ADRB2, MATCAP2, NRIP2, RRH, ARHGEF33, SPATC1, FKBP2, ETV3L, CBARP, ADGRE5, PEX11B, LRRC45, RMDN1, SNX4, MTHFD1L, OTUB2, ZNF331, CPEB3, POLR1G, NIPA1, TCF7L1, ANKRD24, RTN2, PGM2L1, MTMR7,
CCDC85A, TAMALIN, GHDC, DHFR2, NEXN, TMEM164, CRLS1, PTCHD4, RIMOC1, NUP188, ZNF275, STK32A, LIN37, ZDHHC13, RAB1B, DMXL1, RASA1, ZNF571, PITPNA, IFT70B, STYK1, CCDC81, GPX2, ARHGEF3, ZC4H2,
CNTLN, GALNTL6, MICAL2, TTPA, BORA, RAB27A, GPR158, LRP3, DIP2B, ANXA11, HECTD4, ADAMTSL4, SPATA12, BMP4, FAM43A, ZFPL1, VRK2, UCHL5, PMAIP1, POLR1E, ZNF3, YIPF1, ASPM, PPP1CB, ARMC9,
TRPC3, RPL10A, LSM14B, G3BP2, FHOD1, UBA52, RAB2B, RPSA, MOB1B
